9-ING-41_CHP-212
Homo sapiens, Harmonizome dataset Tahoe Therapeutics Tahoe 100M Perturbation Atlas

9-ING-41 perturbation in CHP-212 cell line (Tahoe Therapeutics)

Set type: drug perturbation
Association: gene-drug perturbation associations by differential expression of gene following drug perturbation
Measurement: gene expression by RNA-seq

Increased expression (100):
- FMN1 (formin 1)
- VCL (vinculin)
- TLE4 (TLE family member 4, transcriptional corepressor)
- ZSWIM6 (zinc finger SWIM-type containing 6)
- EXT1 (exostosin glycosyltransferase 1)
- TPST1 (tyrosylprotein sulfotransferase 1)
- ACTG1 (actin gamma 1)
- SLIT2 (slit guidance ligand 2)
- EIF1 (eukaryotic translation initiation factor 1)
- TPT1 (tumor protein, translationally-controlled 1)
- GAPDH (glyceraldehyde-3-phosphate dehydrogenase)
- LGR5 (leucine rich repeat containing G protein-coupled receptor 5)
- RIGI (RNA sensor RIG-I)
- LRFN5 (leucine rich repeat and fibronectin type III domain containing 5)
- MYO6 (myosin VI)
- EEF2 (eukaryotic translation elongation factor 2)
- NFAT5 (nuclear factor of activated T cells 5)
- FNDC3A (fibronectin type III domain containing 3A)
- PLAT (plasminogen activator, tissue type)
- BPTF (bromodomain PHD finger transcription factor)
- GLCCI1 (glucocorticoid induced 1)
- RPS6 (ribosomal protein S6)
- RPS12 (ribosomal protein S12)
- HIVEP2 (HIVEP zinc finger 2)
- PITPNC1 (phosphatidylinositol transfer protein cytoplasmic 1)
- RPS3 (ribosomal protein S3)
- LPP (LIM domain containing preferred translocation partner in lipoma)
- RPL23 (ribosomal protein L23)
- SLC38A2 (solute carrier family 38 member 2)
- KLHL13 (kelch like family member 13)
- SPTBN1 (spectrin beta, non-erythrocytic 1)
- PLEKHA5 (pleckstrin homology domain containing A5)
- GPATCH8 (G-patch domain containing 8)
- PDE3A (phosphodiesterase 3A)
- INTS6 (integrator complex subunit 6)
- PTPRK (protein tyrosine phosphatase receptor type K)
- PPFIBP1 (PPFIB scaffold protein 1)
- GAB2 (GRB2 associated binding protein 2)
- VMP1 (vacuole membrane protein 1)
- PLPP1 (phospholipid phosphatase 1)
- SIK2 (salt inducible kinase 2)
- RPL26 (ribosomal protein L26)
- CACNA2D1 (calcium voltage-gated channel auxiliary subunit alpha2delta 1)
- MRTFA (myocardin related transcription factor A)
- PRRC2C (proline rich coiled-coil 2C)
- ADAMTS9 (ADAM metallopeptidase with thrombospondin type 1 motif 9)
- STAT3 (signal transducer and activator of transcription 3)
- ANTXR1 (ANTXR cell adhesion molecule 1)
- FAM107B (family with sequence similarity 107 member B)
- DGKH (diacylglycerol kinase eta)
- RPL37A (ribosomal protein L37a)
- ITGA1 (integrin subunit alpha 1)
- CSNK1A1 (casein kinase 1 alpha 1)
- FERMT2 (FERM domain containing kindlin 2)
- MX2 (MX dynamin like GTPase 2)
- MED13 (mediator complex subunit 13)
- STK38L (serine/threonine kinase 38 like)
- SP100 (SP100 nuclear body protein)
- TPM4 (tropomyosin 4)
- RAP1B (RAP1B, member of RAS oncogene family)
- NPAS2 (neuronal PAS domain protein 2)
- NR4A3 (nuclear receptor subfamily 4 group A member 3)
- PDE10A (phosphodiesterase 10A)
- SQSTM1 (sequestosome 1)
- ABL2 (ABL proto-oncogene 2, non-receptor tyrosine kinase)
- CTNNA1 (catenin alpha 1)
- SYNPO2 (synaptopodin 2)
- FLT1 (fms related receptor tyrosine kinase 1)
- AHR (aryl hydrocarbon receptor)
- ARIH1 (ariadne RBR E3 ubiquitin protein ligase 1)
- VPS13B (vacuolar protein sorting 13 homolog B)
- TRIO (trio Rho guanine nucleotide exchange factor)
- RAB7A (RAB7A, member RAS oncogene family)
- BICD1 (BICD cargo adaptor 1)
- ARID5B (AT-rich interaction domain 5B)
- THSD4 (thrombospondin type 1 domain containing 4)
- RPS8 (ribosomal protein S8)
- SMURF2 (SMAD specific E3 ubiquitin protein ligase 2)
- MYO1E (myosin IE)
- RPS17 (ribosomal protein S17)
- RPS2 (ribosomal protein S2)
- PACS1 (phosphofurin acidic cluster sorting protein 1)
- SLC25A37 (solute carrier family 25 member 37)
- AMOTL1 (angiomotin like 1)
- NRIP1 (nuclear receptor interacting protein 1)
- TIMP3 (TIMP metallopeptidase inhibitor 3)
- BCAS3 (BCAS3 microtubule associated cell migration factor)
- ITGA2 (integrin subunit alpha 2)
- ITPKB (inositol-trisphosphate 3-kinase B)
- EIF2AK2 (eukaryotic translation initiation factor 2 alpha kinase 2)
- STAT1 (signal transducer and activator of transcription 1)
- PDLIM5 (PDZ and LIM domain 5)
- EXOC6B (exocyst complex component 6B)
- KLF7 (KLF transcription factor 7)
- UBAP2 (ubiquitin associated protein 2)
- RND3 (Rho family GTPase 3)
- BRAF (B-Raf proto-oncogene, serine/threonine kinase)
- IER3 (immediate early response 3)
- TPM1 (tropomyosin 1)
- RCOR1 (REST corepressor 1)

Decreased expression (100):
DDX1 LSAMP PTMA HSP90B1 RBPJ NCAM2 FAM13A MEF2A SCD NREP TRIB2 NDRG1 UBR5 PFKFB4 NPEPPS CRH RBMS3 MAP1B BCAT1 PKM GULP1 P4HB FNBP1 HSPA5 MSI2
SETD5 CDH10 COPA COL1A1 GOLGA4 SLC6A6 ROBO2 KCNQ5 LIMCH1 WDR45B RPTOR GARS1 TMSB10 CANX TOX AKT3 SMARCC1 RNF150 CADM2 IGFBP3 VEGFA CNOT2 DYNC2H1 PHF3 HDLBP
RBM20 TOB1 HELZ PLCB4 DTNA NFIX XPR1 ST6GALNAC3 C1orf21 PDIA3 PTPRD TANC2 MBNL2 TENT5A FAM162A KDM5B NCOR2 PRKCA CD46 IARS1 INSIG2 PRTG LRRC7 ACBD3 CPED1
AUH LGALS3BP TNKS SMIM44 MTSS2 ASPH RTN4 IL1RAPL1 PTPRM MYCN CCT4 PDK3 RARA MYLK BNIP3L SMG1 LMNA ARID3A AFF4 RNF145 GRB2 ADAMTS19 TNRC6B SLC6A15 B3GALT1
